# Granulomatous Disease, Chronic C0018203 human GSE935 sample 371

Organism: Homo sapiens
Source: Enrichr library Disease Perturbations from GEO
Set type: genes differentially expressed in disease samples or models against controls
Resource: http://www.ncbi.nlm.nih.gov/geo/

Up-regulated or higher (299):
AZU1, ALDH5A1, CD5L, FANCA, HK3, BCKDHB, H2AC8, CD24, KNG1, MYL5, FOLR3, H2AX, H2BC12, MAGEA12, DTNB, TNNT2, MTRR, OASL, RASAL2, COBL, NELL1, H4C9, TGM2, GYG1, IGHV3-23,
MALL, OAS1, CYB561D2, CCL2, C4BPA, HP, CASP6, RSAD2, KCNS3, SCO2, PNLIP, PITX2, CHL1, ISG15, DRP2, SLC8A2, MATK, FCN2, MMP20, SAMD4A, NKX2-5, PPBPP2, SLC6A3, PRTN3, XAF1,
SPIN2A, ENTPD5, PRSS12, TLR5, OPLAH, CAPG, MLLT3, NMBR, SEPTIN4, ZNF208, CXCL10, CXCL12, SNHG29, CCL23, LEPROT, SSX4, KLRG1, HOXD1, CCR6, PIGK, RAPGEF3, CPT1B, CLCA2, PMP22, TMPO,
IQCE, MMP13, ZNF135, ZNF195, CLC, CACNA1A, IFI44L, DOCK4, HSPA12A, SERPINB3, RBMY1J, KCNA6, CCDC144A, MT1F, AASS, PAH, CD52, MFAP5, LY6E, GDF10, LGALS3BP, STAR, CEBPE, CD101, LRRC32,
PLN, BDH1, H3C4, AVPR1A, FABP2, ME3, TNFRSF11B, BTBD3, WSCD2, IFI44, GFI1, TAP2, HES2, KLK11, CYB561, GEMIN2, AIRE, ANXA3, ICAM4, PCSK2, CHRDL1, PTPRZ1, PKP2, GABRA6, GPC4,
CHRNA6, TNNT1, PALS2, TRMT1, BCHE, AGRN, DOCK9, IFI27, IL18R1, PDCD2, ALX3, NPTXR, PCLAF, HPD, GRHPR, TSBP1, ORM1, KLKB1, CRIM1, FMO1, HESX1, C10orf95-AS1, FOLR2, NPTX2, AKR7A3,
TP53I3, KIAA1549L, UPP1, HMGB3, TNFSF12, GCG, RPH3A, TSPOAP1, SPOCK3, FRK, WIF1, XYLB, PDE6B, ANK2, GRAMD1B, HAS2, PTGDR2, MAD2L1, DGKE, AKT3, CD2AP, PANX1, AFDN-DT, HBA1, CDH5,
PLCH1, GNAI1, OCA2, SLC6A5, H2BC5, UBD, OAS2, MTCL3, TENM1, GPRC5A, PSPH, LINC00342, SSH1, DMP1, ADAM21, MT1X, TG, MYO10, ZNF711, SNRPD1, MPPED2, ANXA8, NQO2, NAAA, CDK4,
NDUFS8, MAML3, HBB, EGR1, CYP27A1, GOLIM4, LEFTY2, ATRNL1, AGA, LOC100510557, S100P, P2RY6, ABCB4, FCGR1A, EXOSC9, ASPA, THBS2, STARD13, MTUS1, S100A1, NMNAT2, MAGEB2, PIWIL1, MAD1L1, SEMA3B,
PCDH7, RRAD, RPL39, TIMM8A, AMPD1, MT1A, THPO, DSG3, PCDH8, CNR1, MSH4, PCSK5, RORC, CHM, KCNV2, WASF1, SOX5, SLC17A2, TCF21, TRIB2, BCAP29, UNC13A, SSX2, F3, IL24,
AOC1, TNFRSF11A, AKR1C1, CCL8, DNAAF9, KCNK2, ACOT7, BATF, LOC101929524, CPSF1, PRRG2, CDC50B, ICAM5, SRD5A2, PEX14, SLC1A1, ABCD2, PPFIA2, LOXL1, CRIP1, SMARCD3, KITLG, RASGRP3, TTYH2, FAM13C,
CASP5, S100G, LYZ, CST5, IL15, CCL20, LINC01587, CUX2, CHRNA4, PEG10, HAPLN1, KCNA1, CCL21, SERPING1, DIAPH2-AS1, CHKB-CPT1B, VMA12, NEDD4, ABL2, SOCS2, PSPHP1, IFT70A, MT1M, CDH1

Down-regulated or lower (301):
ABCC5, ABHD5, ACO2, ACSM1, ADAM28, ADGRE2, ADK, AGO2, AHCTF1, AHNAK, ANKRD28, ANXA2, AP4M1, APOC1, ARFIP2, ARHGEF17, ASGR2, ASL, ATG4B, ATM, ATP10D, ATP6V1D, ATXN7, AUTS2, AVIL,
BMP2, BMP2K, BRAF, BRD8, BSN, BTNL3, BYSL, C1QTNF3, CA2, CA5BP1, CAPN15, CAPN3, CAPN7, CBFA2T3, CCHCR1, CCR2, CD22, CD247, CD9, CDK16, CDK19, CDKN1B, CHI3L1, CLCN6, CLCNKA,
CLIC4, COPS3, CPVL, CREB5, CREG1, CRTAM, CRY1, CRYBG3, CSNK2A2, CSTF2, CTSL, CXCL6, CXCR5, CYBB, CYFIP1, CYP11B2, CYP1B1, CZIB, DDX19A, DDX21, DDX27, DKFZP586I1420, DLEU1, DLG5, DLGAP1,
DLX4, DNAJB9, DOLK, DUSP10, DYRK2, ECHS1, EIF1AX, EIF2S3, EOLA1, EPB41L3, ERCC5, EREG, ETV5, EVI5, EXOSC7, F13A1, F2RL1, FADS2, FAM149A, FAM161A, FCER1A, FKBP8, FOXK2, FOXO1, FSCN1,
G6PC1, GABBR2, GAGE12C, GAGE13, GAS7, GATA2, GBX2, GCLM, GCN1, GEM, GLMN, GM2A, GMPS, GNAQ, GNG11, GPNMB, GPR183, GPR19, GRAP2, GSTT1, GZMB, H1-10, HACD2, HAS1, HCAR3,
HDAC9, HDC, HERC3, HEXA, HLA-DQB1, HLA-DRB4, HMCES, HMGB1, HMGCS1, HMGCS2, HOXA5, HOXB1, ID2, IFT140, IL13RA1, INSR, IPO5, IQGAP2, JMJD1C, JUP, KCNJ10, KIAA0930, KLRB1, KRT18, KRT31,
KRT85, LILRB1, LOC100293559, LOC100510519, LOC652493, LPCAT4, LRRC14, LRRC42, MAF, MALT1, MAP3K14, MAP7, MCCC2, MICAL2, MTAP, MVD, MXD4, MXI1, MYOF, MYOM2, NACC2, NAGLU, NAIP, NCAPD3, NDUFAB1,
NEBL, NEMP1, NOLC1, NOP56, NPC1, NRGN, NUP133, NUP155, NUPR1, OAT, OLIG2, OR2H2, PAICS, PCCB, PDE9A, PDK1, PDK4, PEA15, PIGB, PIK3C2B, PLA2G7, PLCD1, PLXDC2, PMP2, POLA2,
POLR2E, PPBP, PPP1R26, PPP1R8, PRB4, PRKAR2B, PROC, PRPS1L1, PTOV1-AS1, PTTG1, PXDC1, RAB11FIP3, RABEPK, RAD1, RAPGEF1, RAPGEF5, RFX2, RGS13, RNASEH1, RPA1, RPGRIP1, RPL10A, RPL4, RPN1, RPS5,
RPS6KA5, RRP12, RRS1, SCGN, SDHD, SEMA6C, SEMG1, SERPINB2, SGK1, SLC12A3, SLC18A1, SLC25A16, SLC25A6, SLC7A7, SLCO1A2, SLF2, SLIT3, SMARCC1, SMC4, SNAPC1, SNRK, SNRPA1, SPAG1, SPARC, SRPX2,
SRSF10, SS18L1, SSBP2, STAG2, SUN1, TACR2, TAF4, TECR, TENT4A, TGFBI, TGM1, THBS3, THOC1, TMX4, TNFRSF9, TNNC2, TNR, TRADD, TRAPPC2B, TRIM37, TRIM9, TRPC6, TSPYL2, TTF1, TTPA,
TULP3, TXLNA, UBE2B, UBN1, UBXN7, USH2A, UTP18, VCAN, VLDLR, VWF, WIPF1, XRCC2, YAP1, YBX1P2, YBX3, ZBED4, ZNF160, ZNF253, ZNF263, ZNF264, ZNF274, ZNF3, ZNF354A, ZNF415, ZNF79,
ZSCAN12

Study: GSE935
